Organism: Homo sapiens
Source: Harmonizome dataset CMAP Signatures of Differentially Expressed Genes for Small Molecules
Set type: small molecule perturbation
Association: gene-small molecule associations by differential expression of gene following small molecule perturbation
Measurement: gene expression by microarray

Increased expression (98):
- PDE4A (phosphodiesterase 4A)
- NFYC (nuclear transcription factor Y subunit gamma)
- KLHL24 (kelch like family member 24)
- ZNF419 (zinc finger protein 419)
- ENO1 (enolase 1)
- CEP85 (centrosomal protein 85)
- ACTB (actin beta)
- TTBK2 (tau tubulin kinase 2)
- DNAJC8 (DnaJ heat shock protein family (Hsp40) member C8)
- SIRT2 (sirtuin 2)
- GLS (glutaminase)
- P2RX4 (purinergic receptor P2X 4)
- FANCE (FA complementation group E)
- DRC8 (dynein regulatory complex subunit 8)
- TLN1 (talin 1)
- EHHADH (enoyl-CoA hydratase and 3-hydroxyacyl CoA dehydrogenase)
- CTNS (cystinosin, lysosomal cystine transporter)
- ITPR3 (inositol 1,4,5-trisphosphate receptor type 3)
- GCDH (glutaryl-CoA dehydrogenase)
- S100A11 (S100 calcium binding protein A11)
- ODAD2 (outer dynein arm docking complex subunit 2)
- PRMT2IP (PRMT2 interacting protein)
- PPIF (peptidylprolyl isomerase F)
- PIK3R2 (phosphoinositide-3-kinase regulatory subunit 2)
- GARRE1 (granule associated Rac and RHOG effector 1)
- CEP43 (centrosomal protein 43)
- CMKLR2 (chemerin chemokine-like receptor 2)
- IFT140 (intraflagellar transport 140)
- ERAP1 (endoplasmic reticulum aminopeptidase 1)
- ADGRL1 (adhesion G protein-coupled receptor L1)
- CAT (catalase)
- IREB2 (iron responsive element binding protein 2)
- SIRT3 (sirtuin 3)
- BBC3 (BCL2 binding component 3)
- AP4S1 (adaptor related protein complex 4 subunit sigma 1)
- CGA (glycoprotein hormones, alpha polypeptide)
- PODNL1 (podocan like 1)
- TMEM230 (transmembrane protein 230)
- PRKDC (protein kinase, DNA-activated, catalytic subunit)
- PEX19 (peroxisomal biogenesis factor 19)
- TACC1 (transforming acidic coiled-coil containing protein 1)
- KRIT1 (KRIT1 ankyrin repeat containing)
- CRABP1 (cellular retinoic acid binding protein 1)
- RALGPS2 (Ral GEF with PH domain and SH3 binding motif 2)
- TTC33 (tetratricopeptide repeat domain 33)
- RFC3 (replication factor C subunit 3)
- ASAP1 (ArfGAP with SH3 domain, ankyrin repeat and PH domain 1)
- CDKN2C (cyclin dependent kinase inhibitor 2C)
- RTEL1 (regulator of telomere elongation helicase 1)
- HPCAL1 (hippocalcin like 1)
- TIMM44 (translocase of inner mitochondrial membrane 44)
- MTCL1 (microtubule crosslinking factor 1)
- TNFRSF12A (TNF receptor superfamily member 12A)
- MAP9 (microtubule associated protein 9)
- HDAC6 (histone deacetylase 6)
- LINC00339 (long independently transcribed non-coding RNA 339)
- HSF1 (heat shock transcription factor 1)
- INO80B (INO80 complex subunit B)
- RRM1 (ribonucleotide reductase catalytic subunit M1)
- LHX2 (LIM homeobox 2)
- TTC38 (tetratricopeptide repeat domain 38)
- CCDC25 (coiled-coil domain containing 25)
- PTBP3 (polypyrimidine tract binding protein 3)
- GNB1L (G protein subunit beta 1 like)
- GSTM2 (glutathione S-transferase mu 2)
- PRKAA1 (protein kinase AMP-activated catalytic subunit alpha 1)
- TRRAP (transformation/transcription domain associated protein)
- TGFB1I1 (transforming growth factor beta 1 induced transcript 1)
- CLCN3 (Cl-/H+ antiporter 3)
- LSM14A (LSM14A mRNA processing body assembly factor)
- CDKN2AIP (CDKN2A interacting protein)
- RGS12 (regulator of G protein signaling 12)
- PRICKLE3 (prickle planar cell polarity protein 3)
- HLA-G (major histocompatibility complex, class I, G)
- MXD4 (MAX dimerization protein 4)
- LNPEP (leucyl and cystinyl aminopeptidase)
- APOOL (apolipoprotein O like)
- CYP20A1 (cytochrome P450 family 20 subfamily A member 1)
- SYNRG (synergin gamma)
- EPOR (erythropoietin receptor)
- DACH1 (dachshund family transcription factor 1)
- RIOK3 (RIO kinase 3)
- DUSP10 (dual specificity phosphatase 10)
- MAP3K20 (mitogen-activated protein kinase kinase kinase 20)
- AKR1C1 (aldo-keto reductase family 1 member C1)
- G3BP2 (G3BP stress granule assembly factor 2)
- REEP1 (receptor accessory protein 1)
- TUBA3C (tubulin alpha 3c)
- MED16 (mediator complex subunit 16)
- TBL1X (transducin beta like 1 X-linked)
- CES2 (carboxylesterase 2)
- CLSPN (claspin)
- SNAPC3 (small nuclear RNA activating complex polypeptide 3)
- BTD (biotinidase)
- PPM1F (protein phosphatase, Mg2+/Mn2+ dependent 1F)
- RPP25 (ribonuclease P/MRP subunit p25)
- SYNJ2 (synaptojanin 2)
- CHMP1B (charged multivesicular body protein 1B)

Decreased expression (97):
- A2M (alpha-2-macroglobulin)
- ANKRD13C-DT (ANKRD13C divergent transcript)
- ATAD5 (ATPase family AAA domain containing 5)
- BAHD1 (bromo adjacent homology domain containing 1)
- BAK1 (BCL2 antagonist/killer 1)
- C1orf105 (chromosome 1 open reading frame 105)
- CCDC69 (coiled-coil domain containing 69)
- CHRNB2 (cholinergic receptor nicotinic beta 2 subunit)
- CMTR1 (cap methyltransferase 1)
- CORT (cortistatin)
- CRBN (cereblon)
- DCAF17 (DDB1 and CUL4 associated factor 17)
- DET1 (DET1 partner of COP1 E3 ubiquitin ligase)
- DNAJB2 (DnaJ heat shock protein family (Hsp40) member B2)
- DPY19L1P1 (DPY19L1 pseudogene 1)
- ELAPOR1 (endosome-lysosome associated apoptosis and autophagy regulator 1)
- EMID1 (EMI domain containing 1)
- EPB41L2 (erythrocyte membrane protein band 4.1 like 2)
- EPB41L5 (erythrocyte membrane protein band 4.1 like 5)
- F3 (coagulation factor III, tissue factor)
- FBXL15 (F-box and leucine rich repeat protein 15)
- FBXO2 (F-box protein 2)
- FBXO31 (F-box protein 31)
- FGL1 (fibrinogen like 1)
- FOXRED2 (FAD dependent oxidoreductase domain containing 2)
- GCNT1 (glucosaminyl (N-acetyl) transferase 1)
- GDAP2 (ganglioside induced differentiation associated protein 2)
- GLS2 (glutaminase 2)
- GNAZ (G protein subunit alpha z)
- GNG4 (G protein subunit gamma 4)
- GTF2A1 (general transcription factor IIA subunit 1)
- H1-3 (H1.3 linker histone, cluster member)
- H3C2 (H3 clustered histone 2)
- HMOX1 (heme oxygenase 1)
- HOMER2 (homer scaffold protein 2)
- HOXA4 (homeobox A4)
- IFT54 (intraflagellar transport 54)
- IL4R (interleukin 4 receptor)
- ITIH2 (inter-alpha-trypsin inhibitor heavy chain 2)
- KIFAP3 (kinesin associated protein 3)
- KREMEN2 (kringle containing transmembrane protein 2)
- KRT31 (keratin 31)
- LAMP3 (lysosome associated membrane protein 3)
- LGALS4 (galectin 4)
- LIME1 (Lck interacting transmembrane adaptor 1)
- LINC00115 (long independently transcribed non-coding RNA 115)
- LMNB1 (lamin B1)
- LONP2 (lon peptidase 2, peroxisomal)
- LY6D (lymphocyte antigen 6 family member D)
- MCOLN1 (mucolipin TRP cation channel 1)
- MMRN2 (multimerin 2)
- MPP3 (MAGUK p55 scaffold protein 3)
- NECTIN2 (nectin cell adhesion molecule 2)
- NT5DC3 (5'-nucleotidase domain containing 3)
- PADI1 (peptidyl arginine deiminase 1)
- PDLIM2 (PDZ and LIM domain 2)
- PEX26 (peroxisomal biogenesis factor 26)
- PHC1 (polyhomeotic homolog 1)
- PLTP (phospholipid transfer protein)
- PRR4 (proline rich 4)
- RAB11FIP1 (RAB11 family interacting protein 1)
- RASSF1 (Ras association domain family member 1)
- RFPL3 (ret finger protein like 3)
- RIPK4 (receptor interacting serine/threonine kinase 4)
- RLF (RLF zinc finger)
- RPGR (retinitis pigmentosa GTPase regulator)
- SAA3P (serum amyloid A3, pseudogene)
- SCYL2 (SCY1 like pseudokinase 2)
- SLC12A5 (solute carrier family 12 member 5)
- SLC38A10 (solute carrier family 38 member 10)
- SLC39A7 (solute carrier family 39 member 7)
- SLC9A8 (solute carrier family 9 member A8)
- SMA4
- STK16 (serine/threonine kinase 16)
- TAF15 (TATA-box binding protein associated factor 15)
- TBX19 (T-box transcription factor 19)
- TENT5C (terminal nucleotidyltransferase 5C)
- TMEM120B (transmembrane protein 120B)
- TMEM158 (transmembrane protein 158)
- TNFSF9 (TNF superfamily member 9)
- TOP6BL (TOP6B like initiator of meiotic double strand breaks)
- TRPV1 (transient receptor potential cation channel subfamily V member 1)
- TSC22D4 (TSC22 domain family member 4)
- TUT1 (terminal uridylyl transferase 1, U6 snRNA-specific)
- TWSG1 (twisted gastrulation BMP signaling modulator 1)
- VAX2 (ventral anterior homeobox 2)
- VIPR1 (vasoactive intestinal peptide receptor 1)
- ZBTB48 (zinc finger and BTB domain containing 48)
- ZDHHC11 (zDHHC palmitoyltransferase 11)
- ZNF205 (zinc finger protein 205)
- ZNF41 (zinc finger protein 41)
- ZNF516 (zinc finger protein 516)
- ZNF551 (zinc finger protein 551)
- ZNF573 (zinc finger protein 573)
- ZNF701 (zinc finger protein 701)
- ZNF816 (zinc finger protein 816)
- ZSCAN26 (zinc finger and SCAN domain containing 26)

Gene set: alprostadil-6576
